Organism: Homo sapiens
Source: Harmonizome dataset DeepCoverMOA Drug Mechanisms of Action
Set type: drug perturbation
Association: gene-small molecule associations by differential expression of gene following small molecule perturbation
Measurement: protein expression by mass spectrometry

High expression (100):
C6orf62, VAV1, SQSTM1, BCL3, ZNF532, MT1X, NBR1, GGACT, PDCD4, CYP24A1, SCD, INPP5J, BHLHE40, MARCHF7, FGFBP1, FDFT1, GRK5, HMGCR, KMT2B, FBXL17, MSMO1, H2AC18, ATP9A, PTTG1IP, PCSK9,
BRD9, TSC22D2, TRIM2, MTMR4, MVK, SQLE, TMEM59, IDI1, DHRS2, FRMPD1, TTLL5, GAPDHS, HMGCS1, COQ4, LTBP3, PALB2, TAX1BP1, RPL3L, NCOA4, ELF3, SLC25A36, ENDOV, H1-5, TTLL4, LPIN1,
HEXD, CALCOCO2, FBXL20, PKM, BAG1, NDFIP1, MAP1LC3B2, PTGES, SLC39A4, TMEM51, FADS1, WNT16, LIPA, SYTL1, DHCR7, CYBA, MAP3K2, MLXIPL, ALDOC, SC5D, CYP51A1, SPRED2, AHI1, TESK1, LSS,
NQO1, ASAP3, RGN, PBX3, TMEM183BP, HAS3, ALDH3B1, FBXO9, EPOP, H4C1, SASH1, PLEKHH1, CASP10, RTN2, TPST2, RFFL, FBXL16, MT2A, RPS19, ACSL4, PLEKHM2, CDK14, PLEKHA7, RPP25, LIPH

Low expression (97):
- SBSN (suprabasin)
- PIP (prolactin induced protein)
- AZGP1 (alpha-2-glycoprotein 1, zinc-binding)
- PRSS8 (serine protease 8)
- SYN2 (synapsin II)
- SEMG1 (semenogelin 1)
- ECE1 (endothelin converting enzyme 1)
- SEZ6L2 (seizure related 6 homolog like 2)
- HSP90AB3P (heat shock protein 90 alpha family class B member 3, pseudogene)
- SGSH (N-sulfoglucosamine sulfohydrolase)
- BAIAP2 (BAR/IMD domain containing adaptor protein 2)
- SLC10A4 (solute carrier family 10 member 4)
- VSIR (V-set immunoregulatory receptor)
- B2M (beta-2-microglobulin)
- CLTB (clathrin light chain B)
- ZRANB1 (zinc finger RANBP2-type containing 1)
- SLC45A1 (solute carrier family 45 member 1)
- ZFPL1 (zinc finger protein like 1)
- PREB (prolactin regulatory element binding)
- VAMP7 (vesicle associated membrane protein 7)
- NEU1 (neuraminidase 1)
- TRIM4 (tripartite motif containing 4)
- SESN2 (sestrin 2)
- CACHD1 (cache domain containing 1)
- RTN4RL2 (reticulon 4 receptor like 2)
- SELENOW (selenoprotein W)
- CD59 (CD59 molecule (CD59 blood group))
- ZNF646 (zinc finger protein 646)
- ADM (adrenomedullin)
- STC2 (stanniocalcin 2)
- ABCA2 (ATP binding cassette subfamily A member 2)
- PROCR (protein C receptor)
- ZNF430 (zinc finger protein 430)
- BET1L (Bet1 golgi vesicular membrane trafficking protein like)
- F3 (coagulation factor III, tissue factor)
- SH2D5 (SH2 domain containing 5)
- SEMA7A (semaphorin 7A (JohnMiltonHagen blood group))
- STEAP3 (STEAP3 metalloreductase)
- SUSD2 (sushi domain containing 2)
- PLIN2 (perilipin 2)
- NEK3 (NIMA related kinase 3)
- FGFR1OP2 (FGFR1 oncogene partner 2)
- ZNF264 (zinc finger protein 264)
- HBA1 (hemoglobin subunit alpha 1)
- ARHGEF28 (Rho guanine nucleotide exchange factor 28)
- PIGA (phosphatidylinositol glycan anchor biosynthesis class A)
- ZNF724 (zinc finger protein 724)
- PLK1 (polo like kinase 1)
- JAK2 (Janus kinase 2)
- FGG (fibrinogen gamma chain)
- CEP68 (centrosomal protein 68)
- USE1 (unconventional SNARE in the ER 1)
- PABPC1 (poly(A) binding protein cytoplasmic 1)
- ZNF548 (zinc finger protein 548)
- KLF2 (KLF transcription factor 2)
- LCP1 (lymphocyte cytosolic protein 1)
- CDC42EP1 (CDC42 effector protein 1)
- TRIB3 (tribbles pseudokinase 3)
- CENATAC (centrosomal AT-AC splicing factor)
- OSER1 (oxidative stress responsive serine rich 1)
- C18orf32 (chromosome 18 open reading frame 32)
- CUX1 (cut like homeobox 1)
- CDC20 (cell division cycle 20)
- ULBP3 (UL16 binding protein 3)
- CDKN3 (cyclin dependent kinase inhibitor 3)
- ITGA5 (integrin subunit alpha 5)
- SCLT1 (sodium channel and clathrin linker 1)
- AKT1S1 (AKT1 substrate 1)
- MOSPD1 (motile sperm domain containing 1)
- FAM241A (family with sequence similarity 241 member A)
- ATF7 (activating transcription factor 7)
- GOLGA5 (golgin A5)
- LYST (lysosomal trafficking regulator)
- RELT (RELT TNF receptor)
- EREG (epiregulin)
- AXL (AXL receptor tyrosine kinase)
- SIRPA (signal regulatory protein alpha)
- IFT70B (intraflagellar transport 70B)
- TMOD2 (tropomodulin 2)
- GPAM (glycerol-3-phosphate acyltransferase, mitochondrial)
- SEC22A (SEC22 homolog A, vesicle trafficking protein)
- COL14A1 (collagen type XIV alpha 1 chain)
- NR2C1 (nuclear receptor subfamily 2 group C member 1)
- RNF19A (ring finger protein 19A, RBR E3 ubiquitin protein ligase)
- KCTD5 (potassium channel tetramerization domain containing 5)
- LZTS1 (leucine zipper tumor suppressor 1)
- TNFRSF10A (TNF receptor superfamily member 10a)
- ETV3 (ETS variant transcription factor 3)
- SLC1A3 (solute carrier family 1 member 3)
- SPINT1 (serine peptidase inhibitor, Kunitz type 1)
- TRIM14 (tripartite motif containing 14)
- FAT4 (FAT atypical cadherin 4)
- GSE1 (Gse1 coiled-coil protein)
- ITGA6 (integrin subunit alpha 6)
- ANKRD46 (ankyrin repeat domain 46)
- CEP152 (centrosomal protein 152)
- NT5E (5'-nucleotidase ecto)

Gene set: KU 55933
Link: https://pubchem.ncbi.nlm.nih.gov/compound/5278396
